BRD-A04172077_NP-002491_MCF7_6.0_h_10.0_um
Homo sapiens, Harmonizome dataset LINCS L1000 CMAP Signatures of Differentially Expressed Genes for Small Molecules

Set type: small molecule perturbation
Association: gene-small molecule associations by differential expression of gene following small molecule perturbation
Measurement: gene expression by L1000 assay

Increased expression (78):
- 1060P11.3
- ADO (2-aminoethanethiol dioxygenase)
- AHNAK2 (AHNAK nucleoprotein 2)
- ALDH1A2 (aldehyde dehydrogenase 1 family member A2)
- ANGPTL2 (angiopoietin like 2)
- ARL4C (ARF like GTPase 4C)
- BEX4 (brain expressed X-linked 4)
- BTG2 (BTG anti-proliferation factor 2)
- CAV1 (caveolin 1)
- CCND2 (cyclin D2)
- CD52 (CD52 molecule)
- CD74 (CD74 molecule)
- CD93 (CD93 molecule)
- CDC42EP3 (CDC42 effector protein 3)
- CLEC2B (C-type lectin domain family 2 member B)
- CNN3 (calponin 3)
- COL6A3 (collagen type VI alpha 3 chain)
- COPA (coat protein complex I subunit alpha)
- CPB1 (carboxypeptidase B1)
- CST6 (cystatin E/M)
- CTSK (cathepsin K)
- DCT (dopachrome tautomerase)
- DPYSL3 (dihydropyrimidinase like 3)
- FN1 (fibronectin 1)
- FOSL1 (FOS like 1, AP-1 transcription factor subunit)
- GNG11 (G protein subunit gamma 11)
- HLA-DQA1 (major histocompatibility complex, class II, DQ alpha 1)
- HLA-DQB1 (major histocompatibility complex, class II, DQ beta 1)
- HMGA1 (high mobility group AT-hook 1)
- HOPX (HOP homeobox)
- IFI16 (interferon gamma inducible protein 16)
- IGFBP7 (insulin like growth factor binding protein 7)
- IL1RN (interleukin 1 receptor antagonist)
- IL32 (interleukin 32)
- IL6ST (interleukin 6 cytokine family signal transducer)
- IRF6 (interferon regulatory factor 6)
- LAMP1 (lysosome associated membrane protein 1)
- LAPTM5 (lysosomal protein transmembrane 5)
- LEF1 (lymphoid enhancer binding factor 1)
- LGALS1 (galectin 1)
- LY96 (lymphocyte antigen 96)
- LYZ (lysozyme)
- MACROH2A1 (macroH2A.1 histone)
- MAFF (MAF bZIP transcription factor F)
- MEF2C (myocyte enhancer factor 2C)
- MICAL2 (microtubule associated monooxygenase, calponin and LIM domain containing 2)
- MYCL (MYCL proto-oncogene, bHLH transcription factor)
- MYOF (myoferlin)
- NDP (norrin cystine knot growth factor NDP)
- NELL2 (neural EGFL like 2)
- NT5E (5'-nucleotidase ecto)
- OLFM4 (olfactomedin 4)
- PECAM1 (platelet and endothelial cell adhesion molecule 1)
- PEG10 (paternally expressed 10)
- PLAT (plasminogen activator, tissue type)
- PNMA8A (PNMA family member 8A)
- PRAME (PRAME nuclear receptor transcriptional regulator)
- PRKAR2B (protein kinase cAMP-dependent type II regulatory subunit beta)
- PRSS3 (serine protease 3)
- PTGS1 (prostaglandin-endoperoxide synthase 1)
- RGCC (regulator of cell cycle)
- RNF128 (ring finger protein 128)
- S100A9 (S100 calcium binding protein A9)
- SERPINA5 (serpin family A member 5)
- SERPINF1 (serpin family F member 1)
- SERPINI1 (serpin family I member 1)
- SNAI2 (snail family transcriptional repressor 2)
- SRGN (serglycin)
- TBX3 (T-box transcription factor 3)
- TFAP2A (transcription factor AP-2 alpha)
- THBS1 (thrombospondin 1)
- THBS2 (thrombospondin 2)
- TIPARP (TCDD inducible poly(ADP-ribose) polymerase)
- TM4SF1 (transmembrane 4 L six family member 1)
- TMEM45A (transmembrane protein 45A)
- VCAN (versican)
- VNN1 (vanin 1)
- XIST (X inactive specific transcript)

Decreased expression (62):
- TMEM100 (transmembrane protein 100)
- CDC20 (cell division cycle 20)
- ANKRD36B (ankyrin repeat domain 36B)
- PARP2 (poly(ADP-ribose) polymerase 2)
- GCNT1 (glucosaminyl (N-acetyl) transferase 1)
- SRSF7 (serine and arginine rich splicing factor 7)
- CD58 (CD58 molecule)
- CA12 (carbonic anhydrase 12)
- SPDEF (SAM pointed domain containing ETS transcription factor)
- DDX39A (DExD-box helicase 39A)
- NUP85 (nucleoporin 85)
- NOL11 (nucleolar protein 11)
- POLE2 (DNA polymerase epsilon 2, accessory subunit)
- NQO1 (NAD(P)H quinone dehydrogenase 1)
- CGRRF1 (cell growth regulator with ring finger domain 1)
- PCLAF (PCNA clamp associated factor)
- TBX2 (T-box transcription factor 2)
- GABPB1 (GA binding protein transcription factor subunit beta 1)
- JADE2 (jade family PHD finger 2)
- PSMD11 (proteasome 26S subunit, non-ATPase 11)
- CCNA2 (cyclin A2)
- H2AX (H2A.X variant histone)
- PSMC6 (proteasome 26S subunit, ATPase 6)
- ADGRG2 (adhesion G protein-coupled receptor G2)
- JPT1 (Jupiter microtubule associated homolog 1)
- JMJD6 (jumonji domain containing 6, arginine demethylase and lysine hydroxylase)
- NCOA3 (nuclear receptor coactivator 3)
- SNX11 (sorting nexin 11)
- HMOX1 (heme oxygenase 1)
- DKK1 (dickkopf Wnt signaling pathway inhibitor 1)
- SMURF2 (SMAD specific E3 ubiquitin protein ligase 2)
- NFAT5 (nuclear factor of activated T cells 5)
- FGF13 (fibroblast growth factor 13)
- NUCKS1 (nuclear casein kinase and cyclin dependent kinase substrate 1)
- ATP2B1 (ATPase plasma membrane Ca2+ transporting 1)
- HSPA8 (heat shock protein family A (Hsp70) member 8)
- CA2 (carbonic anhydrase 2)
- TNPO1 (transportin 1)
- ATP1B1 (ATPase Na+/K+ transporting subunit beta 1)
- H4C3 (H4 clustered histone 3)
- TRAK2 (trafficking kinesin protein 2)
- REEP1 (receptor accessory protein 1)
- PPP2R2A (protein phosphatase 2 regulatory subunit Balpha)
- TFPI (tissue factor pathway inhibitor)
- SLC11A2 (solute carrier family 11 member 2)
- IGF1R (insulin like growth factor 1 receptor)
- HSPA2 (heat shock protein family A (Hsp70) member 2)
- ATF1 (activating transcription factor 1)
- VOPP1 (VOPP1 WW domain binding protein)
- HAMP (hepcidin antimicrobial peptide)
- TXLNA (taxilin alpha)
- GRWD1 (glutamate rich WD repeat containing 1)
- RPP38 (ribonuclease P/MRP subunit p38)
- ZWILCH (zwilch kinetochore protein)
- HSPH1 (heat shock protein family H (Hsp110) member 1)
- BPTF (bromodomain PHD finger transcription factor)
- ZMYM2 (zinc finger MYM-type containing 2)
- DNAJB1 (DnaJ heat shock protein family (Hsp40) member B1)
- SOX4 (SRY-box transcription factor 4)
- CNOT4 (CCR4-NOT transcription complex subunit 4)
- KEAP1 (kelch like ECH associated protein 1)
- AURKA (aurora kinase A)
